Organism: Homo sapiens
Source: Enrichr library LINCS L1000 Chem Pert
Set type: genes differentially expressed after treatment with a drug or compound
Resource: https://clue.io/

Up-regulated or higher (104):
- ABI2 (abl interactor 2)
- ACKR4 (atypical chemokine receptor 4)
- ADH5 (alcohol dehydrogenase 5 (class III), chi polypeptide)
- AICDA (activation induced cytidine deaminase)
- ALDOC (aldolase, fructose-bisphosphate C)
- ALOX5AP (arachidonate 5-lipoxygenase activating protein)
- ARID4B (AT-rich interaction domain 4B)
- ASB4 (ankyrin repeat and SOCS box containing 4)
- ASCL1 (achaete-scute family bHLH transcription factor 1)
- ASMT (acetylserotonin O-methyltransferase)
- ASRGL1 (asparaginase and isoaspartyl peptidase 1)
- ATP5PD (ATP synthase peripheral stalk subunit d)
- ATP6V0C (ATPase H+ transporting V0 subunit c)
- ATP6V0E1 (ATPase H+ transporting V0 subunit e1)
- ATP6V1C1 (ATPase H+ transporting V1 subunit C1)
- ATP6V1F (ATPase H+ transporting V1 subunit F)
- BLOC1S1 (biogenesis of lysosomal organelles complex 1 subunit 1)
- BTF3P11 (basic transcription factor 3 pseudogene 11)
- C2CD5 (C2 calcium dependent domain containing 5)
- CA4 (carbonic anhydrase 4)
- CASP10 (caspase 10)
- CBLL1 (Cbl proto-oncogene like 1)
- CD3G (CD3 gamma subunit of T-cell receptor complex)
- CD4 (CD4 molecule)
- CD80 (CD80 molecule)
- CDC14B (cell division cycle 14B)
- CDHR1 (cadherin related family member 1)
- CDKN2D (cyclin dependent kinase inhibitor 2D)
- CEP72 (centrosomal protein 72)
- CEP76 (centrosomal protein 76)
- CHCHD7 (coiled-coil-helix-coiled-coil-helix domain containing 7)
- CMAS (cytidine monophosphate N-acetylneuraminic acid synthetase)
- CPA4 (carboxypeptidase A4)
- CRBN (cereblon)
- CREB1 (cAMP responsive element binding protein 1)
- CRTC1 (CREB regulated transcription coactivator 1)
- CTSE (cathepsin E)
- CYP2W1 (cytochrome P450 family 2 subfamily W member 1)
- DNAH9 (dynein axonemal heavy chain 9)
- DSG2 (desmoglein 2)
- DYNC2LI1 (dynein cytoplasmic 2 light intermediate chain 1)
- DYRK1B (dual specificity tyrosine phosphorylation regulated kinase 1B)
- EFCAB11 (EF-hand calcium binding domain 11)
- EIF1AX (eukaryotic translation initiation factor 1A X-linked)
- EPAS1 (endothelial PAS domain protein 1)
- EPOR (erythropoietin receptor)
- ERG28 (ergosterol biosynthesis 28 homolog)
- ERGIC3 (ERGIC and golgi 3)
- FADS1 (fatty acid desaturase 1)
- FBXO11 (F-box protein 11)
- FERMT2 (FERM domain containing kindlin 2)
- FLNA (filamin A)
- FLT1 (fms related receptor tyrosine kinase 1)
- GJB3 (gap junction protein beta 3)
- GPATCH8 (G-patch domain containing 8)
- GPRASP3 (G protein-coupled receptor associated sorting protein family member 3)
- GRID2 (glutamate ionotropic receptor delta type subunit 2)
- GTSE1 (G2 and S-phase expressed 1)
- GULP1 (GULP PTB domain containing engulfment adaptor 1)
- HDC (histidine decarboxylase)
- HEBP1 (heme binding protein 1)
- HESX1 (HESX homeobox 1)
- HLF (HLF transcription factor, PAR bZIP family member)
- HLTF (helicase like transcription factor)
- HRH3 (histamine receptor H3)
- HSD17B11 (hydroxysteroid 17-beta dehydrogenase 11)
- IFT81 (intraflagellar transport 81)
- JUN (Jun proto-oncogene, AP-1 transcription factor subunit)
- KDM3A (lysine demethylase 3A)
- LMO4 (LIM domain only 4)
- LZTS1 (leucine zipper tumor suppressor 1)
- MAIP1 (matrix AAA peptidase interacting protein 1)
- MOG (myelin oligodendrocyte glycoprotein)
- NEU2 (neuraminidase 2)
- NPHP4 (nephrocystin 4)
- NPRL3 (NPR3 like, GATOR1 complex subunit)
- NR3C1 (nuclear receptor subfamily 3 group C member 1)
- NRF1 (nuclear respiratory factor 1)
- NRSN2 (neurensin 2)
- NRTN (neurturin)
- PAK4 (p21 (RAC1) activated kinase 4)
- POLR1HASP (POLR1H antisense, pseudogene)
- PPFIBP2 (PPFIB scaffold protein 2)
- RBM15B (RNA binding motif protein 15B)
- RRP8 (ribosomal RNA processing 8)
- SNCA (synuclein alpha)
- SORBS3 (sorbin and SH3 domain containing 3)
- SOS2 (SOS Ras/Rho guanine nucleotide exchange factor 2)
- STX1A (syntaxin 1A)
- TCF12 (transcription factor 12)
- WSB1 (WD repeat and SOCS box containing 1)
- ZNF783 (zinc finger protein 783)
- ZNF787 (zinc finger protein 787)
- ZNF79 (zinc finger protein 79)
- ZNF821 (zinc finger protein 821)
- ZNHIT2 (zinc finger HIT-type containing 2)
- ZNHIT3 (zinc finger HIT-type containing 3)
- ZNHIT6 (zinc finger HIT-type containing 6)
- ZNRF4 (zinc and ring finger 4)
- ZP2 (zona pellucida glycoprotein 2)
- ZRSR2 (zinc finger CCCH-type, RNA binding motif and serine/arginine rich 2)
- ZSCAN12 (zinc finger and SCAN domain containing 12)
- ZYX (zyxin)
- ZZEF1 (zinc finger ZZ-type and EF-hand domain containing 1)

Down-regulated or lower (48):
SATB1, E2F3, CPNE6, DKK3, KIFBP, CMA1, SNHG20, IL1B, SMC3, LAG3, EED, FUT9, COL18A1, MBNL1, ADAM20, TBC1D1, CHN2, CD320, ARL1, MROH9, BGN, FAM131B, SMC4, FBXO7, CXCR3,
GUCY1A2, CADM4, DNAJC1, CCDC81, GNPDA1, CHST3, CDK13, BAHCC1, NTRK2, EHMT1, DNAH17, GMDS, ATG3, CCND3, CA5BP1, CCL5, CACNB1, ADGRA2, DDX28, ARHGEF2, IKZF1, GP1BA, HAMP

Gene list: CPC003 VCAP 24H-ivermectin-10.0
